Organism: Homo sapiens
Source: Harmonizome dataset LINCS L1000 CMAP Signatures of Differentially Expressed Genes for Small Molecules
Set type: small molecule perturbation
Association: gene-small molecule associations by differential expression of gene following small molecule perturbation
Measurement: gene expression by L1000 assay

Increased expression (57):
MYBL1, TNNC1, CCND2, PPBP, FHL1, KRT19, HLA-DQB1, PAGE4, 1060P11.3, CAST, BNIP3, ASNS, PAM, ENPP4, SFRP4, TM4SF1, JCHAIN, CHAC1, ADM, SPOCK1, EPCAM, CD24, DNAJC12, CD9, HK2,
BNIP3L, AZGP1, SPARCL1, TMEM158, EEF1A2, LOC100505650, HLA-DPA1, OXSR1, KRT8, ADGRG2, VEGFA, MMP7, NEDD9, CPA3, IGL, CLU, ARG2, CAV1, EPHA4, TFF3, PCP4, GBE1, TFAP2A, LUM, GDF15,
GMPR, BTG3, TPD52L1, PRKACB, CDC42EP3, DDIT4, COL14A1

Decreased expression (16):
- TUBB2A (tubulin beta 2A class IIa)
- KRT6B (keratin 6B)
- GATM (glycine amidinotransferase)
- DRC9 (dynein regulatory complex subunit 9)
- FOLR1 (folate receptor alpha)
- SLC25A46 (solute carrier family 25 member 46)
- ZFAND5 (zinc finger AN1-type containing 5)
- TRA2B (transformer 2 beta homolog)
- HOXA5 (homeobox A5)
- IL6ST (interleukin 6 cytokine family signal transducer)
- HMGCS1 (3-hydroxy-3-methylglutaryl-CoA synthase 1)
- TBC1D4 (TBC1 domain family member 4)
- C6orf62 (chromosome 6 open reading frame 62)
- IKZF1 (IKAROS family zinc finger 1)
- AKR1B10 (aldo-keto reductase family 1 member B10)
- UGDH (UDP-glucose 6-dehydrogenase)

Gene list: BRD-K38634661_-666_HA1E_6.0_h_10.0_um
